clioquinol-4663
Homo sapiens, Harmonizome dataset CMAP Signatures of Differentially Expressed Genes for Small Molecules

Set type: small molecule perturbation
Association: gene-small molecule associations by differential expression of gene following small molecule perturbation
Measurement: gene expression by microarray

Increased expression (98):
KRTAP1-3 ABCA2 TRIM29 SULF1 DLX5 LARP7 SLA TRIM48 HMOX1 CFAP43 LRRFIP1 NR4A1 TEX14 RUNX1 CACNG4 LAG3 SCGB2A1 ATF3 PROX1 NTN1 EGR1 CYP3A5 IFIT1 HGF IFIT3
IL24 RAG2 THEMIS2 ZC3HAV1 IFI44 MX1 MT1F EPB41L5 CSF1 HNRNPDL POU6F1 CEBPD MT1X CHAC1 COL1A1 OAS1 CYP1B1 ADTRP MT1M TAS2R1 SPX TIPARP STC2 PPP1R2C SOX21
SCN11A KCNA6 ITGB1 ALOXE3 DNAI2 AZGP1 PRDM2 MT1HL1 ANGPT4 TAS2R3 CYP1A1 LIMD2 SLC30A1 PKLR PTGS2 CACYBP TET3 ZNF771 BUB1 ARC IFIT2 COL9A3 LTB4R IFITM1 CXCL2
OASL USP22 IFI44L MYOC GABARAPL3 RND1 PDGFRA IRF5 TTLL4 DHRS9 TLE4 AIM2 HSPA6 MT1H IGHM MT1E KRT17 PMAIP1 KCNS1 TAF1C REG1A TBX6 ALDH1L1

Decreased expression (94):
ABCG2, ABT1, ACTR8, AFAP1, AGO4, ALDH2, AMT, ANKFY1, ANKRD40, ANXA2P3, AP1G2, ARHGEF10L, AXIN1, BCORL1, CAND2, CCDC85C, CCP110, CHML, CHPF, CISH, CLDN1, CNNM1, CORO1A, CWF19L1, CYP7B1,
DCAF4, DDX54, DEPTOR, DRC4, EMSY, ERCC2, ETNK2, EYA3, EYA4, FBXW12, FSD1, GPALPP1, GPRASP3, GTF2A1, GTF3C5, HOXA6, HS3ST3A1, HSPA1L, IFT140, INCENP, ITGB2, KLF13, KRT6A, LIG4, LTC4S,
LYL1, MAGEH1, MAP6D1, MAST3, MATCAP2, METTL16, MPP3, MRM1, MTMR12, MYLIP, NEDD4, NOL12, NSMF, OCA2, OSGEPL1, PADI1, PALMD, PAN2, PARM1, PHKG2, PLCG1, POLL, PPP4R3B, PPT2, PRKAA2,
PSKH1, SCN8A, SDC3, SEMA3A, SH3TC2, SIX1, SMAD5, SPRYD7, TRPC5, TTLL1, TXLNG, USP5, VEZT, XRCC3, ZNF141, ZNF219, ZNF528, ZNF529, ZNF76
